# CPC002 HA1E 6H-kenpaullone-10.0

Organism: Homo sapiens
Source: Enrichr library LINCS L1000 Chem Pert
Set type: genes differentially expressed after treatment with a drug or compound
Resource: https://clue.io/

Up-regulated or higher (56):
ABCA5, AKR1C3, ALDH6A1, ANGPTL4, APOA1, APOOL, ATP5F1D, ATXN2L, B3GNT1, BHMT2, BLTP1, BNIP3L, CCN2, CCND3, CEND1, CEP135, CMA1, DECR2, EED, FTSJ1, FZR1, GMDS, GMFB, GNA11, GNL3L,
HNRNPDL, HNRNPL, HRH3, ITCH, KLHL27, LPGAT1, NAXD, NFATC3, NPDC1, NR0B1, NR0B2, PCCB, PCLAF, PDCD1LG2, PSMB1, RAD51C, RALBP1, RGS2, RTN3, SH3BP5, SLC25A46, TAFAZZIN, TBC1D1, TEAD3, WASHC3,
ZNF451, ZSCAN5A, ZSWIM1, ZWILCH, ZWINT, ZXDB

Down-regulated or lower (123):
- AASS (aminoadipate-semialdehyde synthase)
- ABI2 (abl interactor 2)
- ACTB (actin beta)
- ADAMTS7 (ADAM metallopeptidase with thrombospondin type 1 motif 7)
- ADCY2 (adenylate cyclase 2)
- ADO (2-aminoethanethiol dioxygenase)
- AICDA (activation induced cytidine deaminase)
- AKR1C1 (aldo-keto reductase family 1 member C1)
- ALDH2 (aldehyde dehydrogenase 2 family member)
- ALPK3 (alpha kinase 3)
- ANKRA2 (ankyrin repeat family A member 2)
- ANKRD36BP2 (ankyrin repeat domain 36B pseudogene 2)
- APEH (acylaminoacyl-peptide hydrolase)
- API5 (apoptosis inhibitor 5)
- APOC1 (apolipoprotein C1)
- APOE (apolipoprotein E)
- ARHGAP25 (Rho GTPase activating protein 25)
- ARHGEF3 (Rho guanine nucleotide exchange factor 3)
- ASMT (acetylserotonin O-methyltransferase)
- ATP2C1 (ATPase secretory pathway Ca2+ transporting 1)
- ATP5MJ (ATP synthase membrane subunit j)
- ATP6V1D (ATPase H+ transporting V1 subunit D)
- ATXN10 (ataxin 10)
- ATXN7L1 (ataxin 7 like 1)
- AVP (arginine vasopressin)
- B9D2 (B9 domain containing 2)
- BABAM2 (BRISC and BRCA1 A complex member 2)
- BDKRB2 (bradykinin receptor B2)
- BECN1 (beclin 1)
- BLK (BLK proto-oncogene, Src family tyrosine kinase)
- BLOC1S1 (biogenesis of lysosomal organelles complex 1 subunit 1)
- BNC2 (basonuclin zinc finger protein 2)
- BRWD1 (bromodomain and WD repeat domain containing 1)
- CA14 (carbonic anhydrase 14)
- CALD1 (caldesmon 1)
- CAMK2B (calcium/calmodulin dependent protein kinase II beta)
- CAPNS1 (calpain small subunit 1)
- CD6 (CD6 molecule)
- CD7 (CD7 molecule)
- CD8B (CD8 subunit beta)
- CDC14B (cell division cycle 14B)
- CDK10 (cyclin dependent kinase 10)
- CDK5RAP3 (CDK5 regulatory subunit associated protein 3)
- CDKN1B (cyclin dependent kinase inhibitor 1B)
- CELSR3 (cadherin EGF LAG seven-pass G-type receptor 3)
- CEP85 (centrosomal protein 85)
- CFLAR (CASP8 and FADD like apoptosis regulator)
- CHIC2 (cysteine rich hydrophobic domain 2)
- CHST2 (carbohydrate sulfotransferase 2)
- CLDN7 (claudin 7)
- CLEC16A (C-type lectin domain containing 16A)
- CMKLR1 (chemerin chemokine-like receptor 1)
- COL4A6 (collagen type IV alpha 6 chain)
- COMMD4 (COMM domain containing 4)
- COPS8 (COP9 signalosome subunit 8)
- COPZ2 (coat protein complex I subunit zeta 2)
- COQ8A (coenzyme Q8A)
- CPNE6 (copine 6)
- CREB1 (cAMP responsive element binding protein 1)
- CYLD (CYLD lysine 63 deubiquitinase)
- CYP4B1 (cytochrome P450 family 4 subfamily B member 1)
- DHX38 (DEAH-box helicase 38)
- DHX9 (DExH-box helicase 9)
- DNAAF2 (dynein axonemal assembly factor 2)
- EHD1 (EH domain containing 1)
- EPHA3 (EPH receptor A3)
- EPRS1 (glutamyl-prolyl-tRNA synthetase 1)
- ESR1 (estrogen receptor 1)
- FEZ2 (fasciculation and elongation protein zeta 2)
- FFAR2 (free fatty acid receptor 2)
- FOXG1 (forkhead box G1)
- FUBP1 (far upstream element binding protein 1)
- GCAT (glycine C-acetyltransferase)
- GCG (glucagon)
- GFER (growth factor, augmenter of liver regeneration)
- GJB5 (gap junction protein beta 5)
- GLP2R (glucagon like peptide 2 receptor)
- GM2A (ganglioside GM2 activator)
- GNAI2 (G protein subunit alpha i2)
- GPRASP3 (G protein-coupled receptor associated sorting protein family member 3)
- GTF2E2 (general transcription factor IIE subunit 2)
- GULP1 (GULP PTB domain containing engulfment adaptor 1)
- HEMK1 (HemK methyltransferase 1, mitochondrial release factors N(5)-glutamine)
- HESX1 (HESX homeobox 1)
- HLF (HLF transcription factor, PAR bZIP family member)
- HLTF (helicase like transcription factor)
- HOMER2 (homer scaffold protein 2)
- ITGB5 (integrin subunit beta 5)
- KAT7 (lysine acetyltransferase 7)
- KCNQ2 (potassium voltage-gated channel subfamily Q member 2)
- KHDRBS3 (KH RNA binding domain containing, signal transduction associated 3)
- LYRM1 (LYR motif containing 1)
- MAGEB2 (MAGE family member B2)
- MPC2 (mitochondrial pyruvate carrier 2)
- MPP3 (MAGUK p55 scaffold protein 3)
- NOLC1 (nucleolar and coiled-body phosphoprotein 1)
- NR2F6 (nuclear receptor subfamily 2 group F member 6)
- NRIP3 (nuclear receptor interacting protein 3)
- NUSAP1 (nucleolar and spindle associated protein 1)
- OGFRL1 (opioid growth factor receptor like 1)
- OSGIN1 (oxidative stress induced growth inhibitor 1)
- PHKG2 (phosphorylase kinase catalytic subunit gamma 2)
- PPIG (peptidylprolyl isomerase G)
- PRKCI (protein kinase C iota)
- PRKD2 (protein kinase D2)
- PRY (PTPN13 like Y-linked)
- PSMA2 (proteasome 20S subunit alpha 2)
- PSMA7 (proteasome 20S subunit alpha 7)
- PTK2B (protein tyrosine kinase 2 beta)
- PTPRF (protein tyrosine phosphatase receptor type F)
- REG1CP (regenerating family member 1 gamma, pseudogene)
- RETREG2 (reticulophagy regulator family member 2)
- RITA1 (RBPJ interacting and tubulin associated 1)
- SKIC2 (SKI2 subunit of superkiller complex)
- SPAG7 (sperm associated antigen 7)
- TAPBPL (TAP binding protein like)
- TBC1D16 (TBC1 domain family member 16)
- TLCD3A (TLC domain containing 3A)
- TMEM50A (transmembrane protein 50A)
- TMEM97 (transmembrane protein 97)
- TSPAN3 (tetraspanin 3)
- TWF2 (twinfilin actin binding protein 2)
- XK (X-linked Kx blood group antigen, Kell and VPS13A binding protein)
